Gene list: CPC006 HEPG2 6H-teniposide-1.25
Species: Homo sapiens
Database: Enrichr library LINCS L1000 Chem Pert
Set type: genes differentially expressed after treatment with a drug or compound
Resource: https://clue.io/

Up-regulated or higher (59):
TMEM109, ABCG1, HTR3A, PSG1, ZNF329, NR0B2, CAPN9, TANC2, GDF10, TM9SF1, HSPG2, JPT2, CD4, CTNNA1, DDX31, CTSL, SASH3, QKI, EIF3M, GNL3L, HTR5A, FIS1, PARD3, LMO4, PTGES,
TIMP3, ELAVL2, NOX4, DGCR6L, MOCS2, AKAP13, SLC5A6, FBXO24, ADH5, ENC1, ACVR1, SH3BP5, MPZL1, P4HTM, KCNMA1, ARL4A, ITGB1BP1, WASHC3, GJB3, AOC3, XPO7, DDB2, CTNNAL1, DYRK1B, EMG1,
NR1H2, ATP6V0A1, GRM1, DDX28, NCAPD3, RADX, GUF1, RTN3, DTX2

Down-regulated or lower (50):
ACRV1, AGL, AGRN, AKR1C1, ALDH6A1, AMIGO2, ANKRD36BP2, AP2S1, APEH, APLNR, AQP1, ARL2BP, ARTN, ASB1, ATP5MJ, BEND5, BIRC3, CAPNS1, CAPRIN1, CCL19, CD59, CETP, CHIC2, CNIH1, CNTLN,
COMT, CYP2D6, DAXX, EHD1, EPB41L1, ERAP1, ERG, ESRRA, FAM135A, FERMT2, GCAT, GRN, GTF2A1, HEATR1, HNRNPH2, HROB, LSR, MAGEB2, MYL9, NGRN, PLEKHH3, RRN3, SGF29, STAT5B, TOP2A
